CPC008 HT29 6H-mls-0454415.0001-10.0
Homo sapiens, Enrichr library LINCS L1000 Chem Pert

Set type: genes differentially expressed after treatment with a drug or compound
Resource: https://clue.io/

Up-regulated or higher (8):
- ABCA5 (ATP binding cassette subfamily A member 5)
- ATXN7L1 (ataxin 7 like 1)
- B3GALT1 (beta-1,3-galactosyltransferase 1)
- CD8A (CD8 subunit alpha)
- CNPPD1 (cyclin Pas1/PHO80 domain containing 1)
- CRB1 (crumbs cell polarity complex component 1)
- FBXO11 (F-box protein 11)
- PAPPA2 (pappalysin 2)

Down-regulated or lower (12):
- ADRB3 (adrenoceptor beta 3)
- AFF1 (ALF transcription elongation factor 1)
- AMDHD2 (amidohydrolase domain containing 2)
- ANK2 (ankyrin 2)
- BEX4 (brain expressed X-linked 4)
- CXCR4 (C-X-C motif chemokine receptor 4)
- HUNK (hormonally up-regulated Neu-associated kinase)
- L1CAM (L1 cell adhesion molecule)
- NOS3 (nitric oxide synthase 3)
- PLCB3 (phospholipase C beta 3)
- TM4SF1 (transmembrane 4 L six family member 1)
- ZNF148 (zinc finger protein 148)
